# LJP006 MCF7 24H-CGP-60474-3.33

Organism: Homo sapiens
Source: Enrichr library LINCS L1000 Chem Pert
Set type: genes differentially expressed after treatment with a drug or compound
Resource: https://clue.io/

Up-regulated or higher (68):
- ALDH1A3 (aldehyde dehydrogenase 1 family member A3)
- ALDH5A1 (aldehyde dehydrogenase 5 family member A1)
- ALOX5 (arachidonate 5-lipoxygenase)
- AQP1 (aquaporin 1 (Colton blood group))
- BTN3A3 (butyrophilin subfamily 3 member A3)
- CCN1 (cellular communication network factor 1)
- CD200 (CD200 molecule)
- CFI (complement factor I)
- COL1A2 (collagen type I alpha 2 chain)
- COL3A1 (collagen type III alpha 1 chain)
- COLEC12 (collectin subfamily member 12)
- CYBRD1 (cytochrome b reductase 1)
- DKK3 (dickkopf Wnt signaling pathway inhibitor 3)
- ECM1 (extracellular matrix protein 1)
- EIF5A (eukaryotic translation initiation factor 5A)
- EMP1 (epithelial membrane protein 1)
- F3 (coagulation factor III, tissue factor)
- FOLR1 (folate receptor alpha)
- FXYD1 (FXYD domain containing ion transport regulator 1)
- FXYD5 (FXYD domain containing ion transport regulator 5)
- GNG11 (G protein subunit gamma 11)
- GPM6A (glycoprotein M6A)
- GPNMB (glycoprotein nmb)
- GPX1 (glutathione peroxidase 1)
- GRIA2 (glutamate ionotropic receptor AMPA type subunit 2)
- GSTA4 (glutathione S-transferase alpha 4)
- GUK1 (guanylate kinase 1)
- GUSBP3 (GUSB pseudogene 3)
- HLA-DQA1 (major histocompatibility complex, class II, DQ alpha 1)
- HSD17B11 (hydroxysteroid 17-beta dehydrogenase 11)
- ID4 (inhibitor of DNA binding 4)
- IFITM1 (interferon induced transmembrane protein 1)
- IFITM2 (interferon induced transmembrane protein 2)
- IFITM3 (interferon induced transmembrane protein 3)
- IGFBP2 (insulin like growth factor binding protein 2)
- IGFBP7 (insulin like growth factor binding protein 7)
- IGHM (immunoglobulin heavy constant mu)
- ITM2A (integral membrane protein 2A)
- LAGE3 (L antigen family member 3)
- LYPLA1 (lysophospholipase 1)
- MAGEA12 (MAGE family member A12)
- MAGEA3 (MAGE family member A3)
- MAGEA6 (MAGE family member A6)
- MAOA (monoamine oxidase A)
- ME1 (malic enzyme 1)
- MSN (moesin)
- NT5E (5'-nucleotidase ecto)
- NTS (neurotensin)
- PDP1 (pyruvate dehydrogenase phosphatase catalytic subunit 1)
- PLAT (plasminogen activator, tissue type)
- PRAME (PRAME nuclear receptor transcriptional regulator)
- PSMB9 (proteasome 20S subunit beta 9)
- PTGS1 (prostaglandin-endoperoxide synthase 1)
- RAMP1 (receptor activity modifying protein 1)
- RGS1 (regulator of G protein signaling 1)
- RGS5 (regulator of G protein signaling 5)
- SCD5 (stearoyl-CoA desaturase 5)
- SCG5 (secretogranin V)
- SEL1L3 (SEL1L family member 3)
- SLC34A2 (solute carrier family 34 member 2)
- SPON1 (spondin 1)
- STC1 (stanniocalcin 1)
- TCFL5 (transcription factor like 5)
- TMOD1 (tropomodulin 1)
- TSPAN12 (tetraspanin 12)
- TSPAN7 (tetraspanin 7)
- UQCR11 (ubiquinol-cytochrome c reductase, complex III subunit XI)
- WLS (Wnt ligand secretion mediator)

Down-regulated or lower (29):
- ABCF3 (ATP binding cassette subfamily F member 3)
- GSPT2 (G1 to S phase transition 2)
- KRT14 (keratin 14)
- KLHL21 (kelch like family member 21)
- ADO (2-aminoethanethiol dioxygenase)
- GATA3 (GATA binding protein 3)
- KRT23 (keratin 23)
- ATP1B1 (ATPase Na+/K+ transporting subunit beta 1)
- SFN (stratifin)
- DKK1 (dickkopf Wnt signaling pathway inhibitor 1)
- TACC2 (transforming acidic coiled-coil containing protein 2)
- PCNA (proliferating cell nuclear antigen)
- TXLNA (taxilin alpha)
- GREB1 (growth regulating estrogen receptor binding 1)
- NFKBIA (NFKB inhibitor alpha)
- TFF1 (trefoil factor 1)
- DNAJA1 (DnaJ heat shock protein family (Hsp40) member A1)
- SOX4 (SRY-box transcription factor 4)
- DNAJB1 (DnaJ heat shock protein family (Hsp40) member B1)
- CCNA2 (cyclin A2)
- PCM1 (pericentriolar material 1)
- IGFBP4 (insulin like growth factor binding protein 4)
- IVNS1ABP (influenza virus NS1A binding protein)
- BASP1 (brain abundant membrane attached signal protein 1)
- SOX9 (SRY-box transcription factor 9)
- HSPA8 (heat shock protein family A (Hsp70) member 8)
- HSPH1 (heat shock protein family H (Hsp110) member 1)
- TMX4 (thioredoxin related transmembrane protein 4)
- USP7 (ubiquitin specific peptidase 7)
